Organism: Homo sapiens
Source: Harmonizome dataset Tahoe Therapeutics Tahoe 100M Perturbation Atlas
Set type: drug perturbation
Association: gene-drug perturbation associations by differential expression of gene following drug perturbation
Measurement: gene expression by RNA-seq

Increased expression (100):
- LMO7 (LIM domain 7)
- MACC1 (MET transcriptional regulator MACC1)
- SPTBN1 (spectrin beta, non-erythrocytic 1)
- MYO1E (myosin IE)
- ITGA6 (integrin subunit alpha 6)
- RUNX1 (RUNX family transcription factor 1)
- MBNL2 (muscleblind like splicing regulator 2)
- EZR (ezrin)
- FOS (Fos proto-oncogene, AP-1 transcription factor subunit)
- EPS8 (EGFR pathway substrate 8, signaling adaptor)
- NAMPT (nicotinamide phosphoribosyltransferase)
- BTBD9 (BTB domain containing 9)
- EPSTI1 (epithelial stromal interaction 1)
- DNAJC3 (DnaJ heat shock protein family (Hsp40) member C3)
- ARHGAP26 (Rho GTPase activating protein 26)
- CCNL1 (cyclin L1)
- DNAJC15 (DnaJ heat shock protein family (Hsp40) member C15)
- GMDS (GDP-mannose 4,6-dehydratase)
- CHST11 (carbohydrate sulfotransferase 11)
- MGAT5 (alpha-1,6-mannosylglycoprotein 6-beta-N-acetylglucosaminyltransferase)
- CDHR2 (cadherin related family member 2)
- SNTB1 (syntrophin beta 1)
- TRIM2 (tripartite motif containing 2)
- TJP1 (tight junction protein 1)
- ERBIN (erbb2 interacting protein)
- RAB11FIP1 (RAB11 family interacting protein 1)
- TMC5 (transmembrane channel like 5)
- STK24 (serine/threonine kinase 24)
- SLC12A2 (solute carrier family 12 member 2)
- PTBP3 (polypyrimidine tract binding protein 3)
- AKAP13 (A-kinase anchoring protein 13)
- SPAG9 (sperm associated antigen 9)
- SCD (stearoyl-CoA desaturase)
- YWHAZ (tyrosine 3-monooxygenase/tryptophan 5-monooxygenase activation protein zeta)
- PRKCA (protein kinase C alpha)
- ATXN1 (ataxin 1)
- RNF213 (ring finger protein 213)
- LOC102724023 (glutamine amidotransferase class 1 domain containing 3B)
- ANXA1 (annexin A1)
- HSPA5 (heat shock protein family A (Hsp70) member 5)
- LCN2 (lipocalin 2)
- VMP1 (vacuole membrane protein 1)
- BCLAF1 (BCL2 associated transcription factor 1)
- DSCAM (DS cell adhesion molecule)
- GCLC (glutamate-cysteine ligase catalytic subunit)
- SEC31A (SEC31 homolog A, COPII component)
- LRBA (LPS responsive beige-like anchor protein)
- MSI2 (musashi RNA binding protein 2)
- RAB7A (RAB7A, member RAS oncogene family)
- SPATS2L (spermatogenesis associated serine rich 2 like)
- ATP11A (ATPase phospholipid transporting 11A)
- DSPP (dentin sialophosphoprotein)
- ANXA2 (annexin A2)
- ST14 (ST14 transmembrane serine protease matriptase)
- MEIS2 (Meis homeobox 2)
- SPATA13 (spermatogenesis associated 13)
- ZNF292 (zinc finger protein 292)
- EPHB2 (EPH receptor B2)
- MUC13 (mucin 13, cell surface associated)
- GOLGB1 (golgin B1)
- LPP (LIM domain containing preferred translocation partner in lipoma)
- SERINC5 (serine incorporator 5)
- OCLN (occludin)
- ETNK1 (ethanolamine kinase 1)
- STAT1 (signal transducer and activator of transcription 1)
- MECOM (MDS1 and EVI1 complex locus)
- RBM39 (RNA binding motif protein 39)
- B4GALT5 (beta-1,4-galactosyltransferase 5)
- ZNRF3 (zinc and ring finger 3)
- FNIP1 (folliculin interacting protein 1)
- FNDC3B (fibronectin type III domain containing 3B)
- NCKAP5 (NCK associated protein 5)
- B2M (beta-2-microglobulin)
- VPS13B (vacuolar protein sorting 13 homolog B)
- AHI1 (Abelson helper integration site 1)
- MX2 (MX dynamin like GTPase 2)
- PRELID2 (PRELI domain containing 2)
- ARHGAP5 (Rho GTPase activating protein 5)
- NFKBIZ (NFKB inhibitor zeta)
- EHF (ETS homologous factor)
- CREB3L2 (cAMP responsive element binding protein 3 like 2)
- SPDYA (speedy/RINGO cell cycle regulator family member A)
- PCCA (propionyl-CoA carboxylase subunit alpha)
- AOPEP (aminopeptidase O (putative))
- NEDD9 (neural precursor cell expressed, developmentally down-regulated 9)
- TNFRSF21 (TNF receptor superfamily member 21)
- ERC2 (ELKS/RAB6-interacting/CAST family member 2)
- ASPH (aspartate beta-hydroxylase)
- ERN1 (endoplasmic reticulum to nucleus signaling 1)
- RABGAP1L (RAB GTPase activating protein 1 like)
- SYNE2 (spectrin repeat containing nuclear envelope protein 2)
- CMPK1 (cytidine/uridine monophosphate kinase 1)
- EXT1 (exostosin glycosyltransferase 1)
- FOXP1 (forkhead box P1)
- PTK2 (protein tyrosine kinase 2)
- TBL1XR1 (TBL1X/Y related 1)
- TSC22D1 (TSC22 domain family member 1)
- CLTC (clathrin heavy chain)
- PHACTR4 (phosphatase and actin regulator 4)
- UBC (ubiquitin C)

Decreased expression (100):
- TPT1 (tumor protein, translationally-controlled 1)
- PHF3 (PHD finger protein 3)
- PTMA (prothymosin alpha)
- MUC20 (mucin 20, cell surface associated)
- RPL34 (ribosomal protein L34)
- RPL35A (ribosomal protein L35a)
- IFI6 (interferon alpha inducible protein 6)
- RPS6 (ribosomal protein S6)
- RPLP1 (ribosomal protein lateral stalk subunit P1)
- RPL23 (ribosomal protein L23)
- DHRS3 (dehydrogenase/reductase 3)
- RPS19 (ribosomal protein S19)
- TMSB10 (thymosin beta 10)
- SMAD3 (SMAD family member 3)
- MT2A (metallothionein 2A)
- RPS27 (ribosomal protein S27)
- RPS29 (ribosomal protein S29)
- PLSCR2 (phospholipid scramblase 2)
- NT5C3A (5'-nucleotidase, cytosolic IIIA)
- NPSR1 (neuropeptide S receptor 1)
- TM4SF19 (transmembrane 4 L six family member 19)
- MPHOSPH8 (M-phase phosphoprotein 8)
- RPS8 (ribosomal protein S8)
- RPL37 (ribosomal protein L37)
- FTL (ferritin light chain)
- RPS12 (ribosomal protein S12)
- ACTG1 (actin gamma 1)
- CSTB (cystatin B)
- LOC112694756 (uncharaterized LOC112694756)
- ZSWIM6 (zinc finger SWIM-type containing 6)
- RPL18 (ribosomal protein L18)
- HCN1 (hyperpolarization activated cyclic nucleotide gated potassium channel 1)
- VCL (vinculin)
- RPL9 (ribosomal protein L9)
- IFI27 (interferon alpha inducible protein 27)
- RPL11 (ribosomal protein L11)
- KRT19 (keratin 19)
- RPS24 (ribosomal protein S24)
- RPL28 (ribosomal protein L28)
- BICRAL (BICRA like chromatin remodeling complex associated protein)
- ARPC2 (actin related protein 2/3 complex subunit 2)
- RPL26 (ribosomal protein L26)
- RPS3 (ribosomal protein S3)
- RPL13A (ribosomal protein L13a)
- RPL30 (ribosomal protein L30)
- S100A9 (S100 calcium binding protein A9)
- RPS20 (ribosomal protein S20)
- RPL12 (ribosomal protein L12)
- HMGB1 (high mobility group box 1)
- USP53 (ubiquitin specific peptidase 53)
- RACK1 (receptor for activated C kinase 1)
- WSB1 (WD repeat and SOCS box containing 1)
- RPL37A (ribosomal protein L37a)
- RPLP2 (ribosomal protein lateral stalk subunit P2)
- GCC2 (GRIP and coiled-coil domain containing 2)
- RPS14 (ribosomal protein S14)
- UQCRB (ubiquinol-cytochrome c reductase binding protein)
- ZSWIM5 (zinc finger SWIM-type containing 5)
- RPS23 (ribosomal protein S23)
- ISG15 (ISG15 ubiquitin like modifier)
- RPL31 (ribosomal protein L31)
- S100A6 (S100 calcium binding protein A6)
- CST3 (cystatin C)
- INTS6 (integrator complex subunit 6)
- RPS17 (ribosomal protein S17)
- RPL38 (ribosomal protein L38)
- NBR1 (NBR1 autophagy cargo receptor)
- CTSB (cathepsin B)
- TNS4 (tensin 4)
- RPL19 (ribosomal protein L19)
- ELF2 (E74 like ETS transcription factor 2)
- TFF3 (trefoil factor 3)
- GAPDH (glyceraldehyde-3-phosphate dehydrogenase)
- HLA-A (major histocompatibility complex, class I, A)
- ZFP36L1 (ZFP36 like 1 zinc finger CCCH-type)
- POLR2A (RNA polymerase II subunit A)
- SEMA4B (semaphorin 4B)
- EFHD2 (EF-hand domain family member D2)
- TUT4 (terminal uridylyl transferase 4)
- S100P (S100 calcium binding protein P)
- GNPDA1 (glucosamine-6-phosphate deaminase 1)
- RPL7L1 (ribosomal protein L7 like 1)
- ZNF106 (zinc finger protein 106)
- CEBPZ (CCAAT enhancer binding protein zeta)
- KPNB1 (karyopherin subunit beta 1)
- MPRIP (myosin phosphatase Rho interacting protein)
- EGLN3 (egl-9 family hypoxia inducible factor 3)
- SEC62 (SEC62 preprotein translocation factor)
- FAM162A (family with sequence similarity 162 member A)
- RPS5 (ribosomal protein S5)
- H1-0 (H1.0 linker histone)
- KCNK6 (potassium two pore domain channel subfamily K member 6)
- LASP1 (LIM and SH3 protein 1)
- TTF1 (transcription termination factor 1)
- RPS4X (ribosomal protein S4 X-linked)
- APOL2 (apolipoprotein L2)
- DYNC2I1 (dynein 2 intermediate chain 1)
- NHSL3 (NHS like 3)
- C6orf62 (chromosome 6 open reading frame 62)
- TNRC6C (trinucleotide repeat containing adaptor 6C)

Set: Methylthiouracil_COLO 205
Methylthiouracil perturbation in COLO 205 cell line (Tahoe Therapeutics)
